Gene list: acenocoumarol-2240
Species: Homo sapiens
Database: Harmonizome dataset CMAP Signatures of Differentially Expressed Genes for Small Molecules
Set type: small molecule perturbation
Association: gene-small molecule associations by differential expression of gene following small molecule perturbation
Measurement: gene expression by microarray

Increased expression (100):
ALPK1, AMPH, AP2A2, APC, ARID4B, ARPIN, ATN1, BRSK2, CAPN9, CD1A, CD52, CD6, CD79A, CD82, CDK19, CFDP1, CFLAR, CHML, CLIP2, CLSTN3, CLTA, COL1A1, COL7A1, CTBP2, CYLD,
CYP4F2, DENND1C, DOK3, DUOX2, ERCC4, ETV5, FBXW4P1, FGF4, FZR1, GAS7, GJA8, GK3, GNG13, GNL3L, H1-3, HDAC7, HES2, HNRNPH1, IL17RC, KLF13, KLHL20, MAN1A2, MED18, MEF2D, METTL5,
MINDY3, MINK1, MRTFA, MTSS2, MUC5AC, MYF5, MYL4, NDUFA5, NELL2, NF2, NNAT, NOVA2, NPY2R, NRIP3, OR12D3, OR1G1, PARVA, PCDHA5, PDLIM3, PLAG1, PLXNA2, PPP2R1B, PRRG4, R3HDM1, RARB,
RASAL2, RGS5, RNF122, S100A8, SDC2, SERHL2, SFTPC, SH3BP2, SHFL, SLC2A5, SNRPN, STK24, SYN3, TACSTD2, TENM4, TNFRSF11B, TRIL, TRMT2B, UGT8, XRCC2, YPEL1, ZCCHC14, ZNF223, ZNF358, ZNF652

Decreased expression (98):
- ABCA12 (ATP binding cassette subfamily A member 12)
- ACAD10 (acyl-CoA dehydrogenase family member 10)
- AFF4 (ALF transcription elongation factor 4)
- AHDC1 (AT-hook DNA binding motif containing 1)
- ANKRD7 (ankyrin repeat domain 7)
- AP1S1 (adaptor related protein complex 1 subunit sigma 1)
- APOD (apolipoprotein D)
- BAHCC1 (BAH domain and coiled-coil containing 1)
- BCAS1 (brain enriched myelin associated protein 1)
- BGLAP (bone gamma-carboxyglutamate protein)
- C14orf93 (chromosome 14 open reading frame 93)
- C19orf73 (chromosome 19 open reading frame 73)
- C1orf105 (chromosome 1 open reading frame 105)
- CAPG (capping actin protein, gelsolin like)
- CATSPERZ (catsper channel auxiliary subunit zeta)
- CBLIF (cobalamin binding intrinsic factor)
- CCDC71 (coiled-coil domain containing 71)
- CDH10 (cadherin 10)
- CDK18 (cyclin dependent kinase 18)
- CDKAL1 (CDKAL1 threonylcarbamoyladenosine tRNA methylthiotransferase)
- CDON (cell adhesion associated, oncogene regulated)
- CHST10 (carbohydrate sulfotransferase 10)
- CIDEC (cell death inducing DFFA like effector c)
- CLBA1 (clathrin binding box of aftiphilin containing 1)
- CLCN6 (Cl-/H+ antiporter 6)
- CRIP1 (cysteine rich protein 1)
- CYP2B7P (cytochrome P450 family 2 subfamily B member 7, pseudogene)
- DDX31 (DEAD-box helicase 31)
- DMTN (dematin actin binding protein)
- DNAJA4 (DnaJ heat shock protein family (Hsp40) member A4)
- DNM3 (dynamin 3)
- DNMT3A (DNA methyltransferase 3 alpha)
- DOK5 (docking protein 5)
- DSPP (dentin sialophosphoprotein)
- DYRK3 (dual specificity tyrosine phosphorylation regulated kinase 3)
- EAF2 (ELL associated factor 2)
- ELSPBP1 (epididymal sperm binding protein 1)
- EPHX2 (epoxide hydrolase 2)
- ERCC6 (ERCC excision repair 6, chromatin remodeling factor)
- ERN2 (endoplasmic reticulum to nucleus signaling 2)
- EXD3 (exonuclease 3'-5' domain containing 3)
- FADS2 (fatty acid desaturase 2)
- FAM204A (family with sequence similarity 204 member A)
- FFAR2 (free fatty acid receptor 2)
- FURIN (furin, paired basic amino acid cleaving enzyme)
- GABRB2 (gamma-aminobutyric acid type A receptor subunit beta2)
- GEMIN8 (gem nuclear organelle associated protein 8)
- GNG4 (G protein subunit gamma 4)
- GPR157 (G protein-coupled receptor 157)
- GPR27 (G protein-coupled receptor 27)
- GPRC5D (G protein-coupled receptor class C group 5 member D)
- HDAC5 (histone deacetylase 5)
- IPO8 (importin 8)
- JMJD4 (jumonji domain containing 4)
- KDM8 (lysine demethylase 8 (putative))
- KRT15 (keratin 15)
- LHX6 (LIM homeobox 6)
- LOC390998
- LY6G6C (lymphocyte antigen 6 family member G6C)
- MAGEB2 (MAGE family member B2)
- MAST3 (microtubule associated serine/threonine kinase 3)
- MEFV (MEFV innate immunity regulator, pyrin)
- METTL2B (methyltransferase 2B, tRNA N3-cytidine)
- MT1H (metallothionein 1H)
- NIPAL2 (NIPA like domain containing 2)
- NPM3 (nucleophosmin/nucleoplasmin 3)
- ODAD2 (outer dynein arm docking complex subunit 2)
- OR12D2 (olfactory receptor family 12 subfamily D member 2)
- OSGIN1 (oxidative stress induced growth inhibitor 1)
- PAIP2B (poly(A) binding protein interacting protein 2B)
- PDK2 (pyruvate dehydrogenase kinase 2)
- PICK1 (protein interacting with PRKCA 1)
- PIGN (phosphatidylinositol glycan anchor biosynthesis class N)
- PITPNM1 (phosphatidylinositol transfer protein membrane associated 1)
- PRELID3A (PRELI domain containing 3A)
- RAB30 (RAB30, member RAS oncogene family)
- RAB40C (RAB40C, member RAS oncogene family)
- RELB (RELB proto-oncogene, NF-kB subunit)
- RNF39 (ring finger protein 39)
- ROBO3 (roundabout guidance receptor 3)
- RPL23AP32 (ribosomal protein L23a pseudogene 32)
- S100A9 (S100 calcium binding protein A9)
- SAYSD1 (SAYSVFN motif domain containing 1)
- SHARPIN (SHANK associated RH domain interactor)
- SMPDL3B (sphingomyelin phosphodiesterase acid like 3B)
- TFAP4 (transcription factor AP-4)
- TLR5 (toll like receptor 5)
- TMCC2 (transmembrane and coiled-coil domain family 2)
- TMLHE (trimethyllysine hydroxylase, epsilon)
- TPMT (thiopurine S-methyltransferase)
- TRIM21 (tripartite motif containing 21)
- VIM (vimentin)
- XK (X-linked Kx blood group antigen, Kell and VPS13A binding protein)
- XYLT2 (xylosyltransferase 2)
- ZKSCAN3 (zinc finger with KRAB and SCAN domains 3)
- ZNF248 (zinc finger protein 248)
- ZNF442 (zinc finger protein 442)
- ZNF552 (zinc finger protein 552)
